Merck60
Homo sapiens, Enrichr library LINCS L1000 Chem Pert Consensus Sigs

Set type: genes differentially expressed after treatment with a drug or compound
Resource: https://maayanlab.cloud/sigcom-lincs/#/Download

Up-regulated or higher (248):
ABCC3, ADCY1, ADD3, ADM, ADORA2B, AGT, AHR, AK5, AKAP12, AKR1C3, ALDH1A3, ALOX5AP, ANGPTL4, ANP32A, AQP4, AREG, ARFIP2, ARHGAP12, ARHGAP29, ARHGEF2, ARL3, ARL6IP5, ASPH, ASRGL1, ATF3,
AXL, AZGP1, BCAR3, BDNF, BEX4, BLVRA, BNIP3, BRINP1, BST2, CA2, CAMK2N1, CCDC85B, CCK, CCL4, CCNB1IP1, CDA, CDCA4, CDH1, CEMIP, CHIC2, CHST15, CLDN10, CLDN7, CNOT8, COBL,
CPT1A, CRABP2, CRIP1, CSNK1E, CXCL8, CYB5A, CYFIP2, DDIT4, DENND5A, DHRS2, DKK3, DNAJB1, DOCK4, DPYSL3, DSTN, DUSP1, DUSP5, DYNLT1, ECI2, ECM1, EEF1A2, EFNA1, EGLN3, EGR3, EIF5A,
ELF3, ELK3, ENC1, EPCAM, EPN2, EREG, ETS2, F2RL1, F3, FAM107A, FBLN5, FEZ1, FHL1, FJX1, FKBP1B, FLNB, FN1, FNBP1L, FOSL1, FOXF1, FYN, G0S2, GABRB1, GADD45B, GDF15,
GLIPR1, GLRX, GNA13, GPRC5A, GPX3, HBB, HBEGF, HEY2, HILPDA, HMOX1, HOPX, ID3, IER2, IER3, IL1B, IL1RAP, IMPA2, ITM2A, ITM2C, JMJD6, JPT1, JUN, KLF10, KLF9, KRT18,
KRT19, KRT7, LAPTM4B, LIF, LPAR1, LRRC17, LTA4H, MAP7, MARCKSL1, MAT2A, MET, MGLL, MGST3, MMD, MN1, MYC, MYH10, NBPF10, NCALD, NDRG1, NFIL3, NHERF1, NOTCH2, NPTX1, NR2F1,
NR4A2, NRGN, OMG, OPHN1, PDE4B, PDGFRA, PDK4, PDP1, PER1, PFKFB3, PFKP, PHLDA1, PID1, PIK3R1, PIP4K2A, PLAT, PLCB1, PLIN2, PMM1, PMP2, POLD4, POU5F1B, PPP1R3C, PRKACB, PROM1,
PRSS23, PTP4A1, PXN, RAB20, RBP1, RGCC, RGS10, RGS17, RHOB, RIPK4, RMND1, RND1, RPA3, RRAS2, RTN3, SALL1, SALL2, SAT1, SCGB2A1, SCNN1A, SDC4, SERPINB1, SERPINB6, SERPINB9, SGCE,
SIGIRR, SIX1, SLC15A2, SLC1A1, SLC2A3, SMAD3, SMURF2, SOCS2, SORL1, SPARC, SPEN, SPON1, SPRED2, STK17A, STX1A, SYNGR3, SYT17, TALDO1, TCF7L2, TFF3, TFPI, TFPI2, THBS2, TIPARP, TKT,
TMEM14A, TMEM230, TMEM47, TNC, TNNT1, TOX3, TPM4, TREM1, TSC22D1, TSPAN13, TUBB2B, TWF2, TXNRD1, U2AF1, UPP1, VNN1, VPS37B, WASF1, WWTR1, YTHDF1, ZFP36, ZMIZ1, ZNF395

Down-regulated or lower (243):
ABCC10, ACAT2, ACSL3, ACYP2, ADI1, AIM2, APOBEC3B, APOL1, ARMCX1, ASPM, ASPSCR1, ASS1, ATF5, ATP6AP1, AVEN, BANK1, BHLHE41, BMP2K, C2CD5, CALML3, CBR3, CCDC91, CCL2, CCL8, CCN6,
CCR2, CD46, CDKN2C, CEP135, CFB, CHGB, CHRNA3, CLIC2, CLU, COBLL1, COCH, COG7, CRYBG1, CSF2RB, CST3, CSTA, CXCL10, CXCL11, CXCL13, CXCL5, CXCL9, CYP1B1, CYP51A1, DBI, DDX11,
DHCR24, DHCR7, DKK1, DNM1L, DOCK10, DROSHA, DSG3, DUSP3, ECPAS, EGFL6, ELP1, ENPP2, EOGT, ERBB2, ERG28, F13A1, FABP4, FANCI, FASN, FCER1G, FDPS, FIS1, FKBP11, FXYD3, GAS6,
GINS3, GLA, GOLGA1, GOLGA8A, GOLGA8H, GOLT1B, GPNMB, GPX2, GSAP, HACD1, HCK, HDAC6, HEXA, HLA-DQA1, HMGCS1, HMGN3, HOXA10, HOXC6, HSPA2, IDI1, IDO1, IFIH1, IFIT3, IL7R, ING3,
INSIG1, INSM1, INTS7, JADE2, KEAP1, KIF5B, KLHL21, KLK10, KLK11, KRT13, KRT14, KRT16, KRT17, KRT5, KRT6A, KRT81, LAMP3, LANCL2, LAP3, LAX1, LCN2, LDLR, LSS, LTF, LY6D,
MAFB, MAGEA3, MAN2C1, MDFIC, MED1, MEIS2, MEPCE, MICALL1, MMP12, MMP7, MSMO1, MTHFD2, MTR, MX2, NCF2, NEFH, NEU1, NSDHL, NSMAF, NXT2, ODAM, OFD1, OLFM4, OSTM1, P4HTM,
PBX3, PDZK1IP1, PENK, PFDN4, PIGG, PILRB, PKP1, PLA2G4C, PLBD1, PLCB4, PLXNA1, POGLUT1, POU2AF1, PPIB, PRC1, PSMB8, PTGER3, PTGER4, PTP4A3, PVALB, PYROXD1, RAB11FIP2, RABEP2, RAD51AP1, RAP2C,
RCN1, RELB, RFX5, RGS12, RNF6, RTP4, RXYLT1, S100A2, S100A7, S100A8, S100A9, SACM1L, SC5D, SCAND1, SCD, SCML1, SCO2, SEMA3C, SENP6, SERPING1, SFRP1, SHCBP1, SLAMF8, SLC12A2, SLC35D1,
SLC5A6, SLC7A1, SLIT2, SLPI, SMYD2, SNRNP70, SPAG7, SPR, SQLE, SRPRA, STAB1, STK26, SUPV3L1, SUV39H1, SYNM, TAP1, TAPBP, TENT5A, TGFBI, TGFBR3, TIMELESS, TMEM147, TMEM158, TNFAIP2, TNFRSF17,
TNFSF10, TNIP2, TP63, TPSAB1, TPSB2, TRIM29, TTK, TWF1, TWIST1, TXLNA, TYMP, UBFD1, UBQLN2, VAMP1, VCAM1, WDR13, ZNF136, ZNF318
